# coxsackievirus B3_mouse_heart, male_GDS4436_microbe:346

Organism: Mus musculus
Source: Enrichr library Microbe Perturbations from GEO
Set type: genes differentially expressed after infection
Resource: http://www.ncbi.nlm.nih.gov/geo/

Up-regulated or higher (342):
Dipk1b, Galk1, Mthfd1l, Loxl3, Adamts20, Dohh, Sfrp2, Ppcs, Lyz2, Fxyd6, Mmp12, Zfp764, Gstt1, Msrb1, Krtap12-23, Zfp697, Rnu5g, Spata25, Tgfb2, Cyb5r3, Potefam3a, C3, Vmn1r86, Rbp1, Igkv1-117,
Selenbp2, Pnma3, Cygb, Tlr2, Snord33, Foxd4, Dpysl3, Pold4, 7330403C04Rik, Lbp, Dda1, Pcolce2, Or8g4, Snord15b, Vaultrc5, Per1, Jpt1, Slc4a5, Etv5, Tcap, H4c4, Inmt, Mmrn1, Cd302, Tafa4,
Rps29, Plcg2, Creg2, Myoc, Pla2g4a, Ccdc102a, Pf4, Xirp2, Per3, Wfdc17, Mafk, Scx, Synpo2l, Cyp2d10, Pltp, Rnu2-10, Lncpint, Bdkrb2, Fhl1, F830045P16Rik, Rgcc, Alas2, Azin2, Cnksr1, Dok3,
4930466F19Rik, Nat8f7, Atox1, Mt2, Prr23a1, Aldh1a1, Gstp2, Clec11a, Emilin3, H4c14, Pkd1, Actl9, Tent5c, Chst3, Bgn, Gpm6a, Bdh2, Snord61, Snx32, Angptl2, Snord16a, Mir673, Clec3b, Mfap4, Ahnak2,
Jchain, Dkk3, Aox3, Galnt15, Cbr2, St14, Fbln1, Polr2l, Msantd5f6, Snord22, Wif1, C1ra, Hs3st6, Tspan4, Ltbp2, Myh7, Cilp, Trpm6, H2bc7, Srpx2, Snord15a, A4galt, Rpl13a, Enpp1, Mcpt4,
Ltbp4, Krt17, Fam177a, Mgp, Timp1, Lnx1, Esx1, Orai3, Trappc2l, Ecm1, Or6d13, H4c11, Mrpl22, Atp8a2, Apod, Nrg1, Pla2g2d, Shisal2a, Clca1, BC061237, Cirbp, Gm5617, Klk1b7-ps, Islr, Mfap5,
Gabra3, Igfbp6, Cry2, Slc66a3, 2310011J03Rik, Per2, Abca6, Serpine1, Snord57, Sema3d, Cks1brt, Olfml1, Adh1, Klhl38, Thbs4, Lox, Bhlhe41, Crlf1, Dnm1, Cpeb1, Itga9, Washc3, Mmp2, Lsm4, Fam161a,
Fstl1, Ifi205, Emp1, Fbxo32, Cys1, Polr3h, H4c1, Mir326, Nqo1, Nkx2-9, Casp12, Bmp4, Lyz1, Mir22, Ascl1, C1rb, Nutf2, Cyb561, Ackr4, Angptl7, Ptgis, Pdpn, Timp4, Iglc3, Cbr3,
Mrpl34, Tenm3, Psmb6, Adamtsl2, Rtl1, Vcan, Drd4, Adam34l, Gstt2, C1ql1, Nalcn, Fmo2, Pmp22, Lrrn4cl, Ace, Fus, Crip1, C4b, Xkr8, Megf10, Pmm1, Serpinb6b, Snord49b, Gm4832, Gstp1,
Timp3, Scgb1a1, Mif, Comp, Lrp1, Gdf15, Krt18, H2bc13, Plcxd2, Id2, Trgv6, Ttll12, Ccn1, Tef, Or6c8, Ddit4, Ifna2, Svep1, Id3, H4c16, Fbln2, Psrc1, Plcb1, Pcolce, Scand1,
E330027M22Rik, C1qtnf7, Cpne7, Sftpa1, S100a6, Psg27, Frzb, Postn, Mturn, Ciart, Grem2, Srp54c, Il1rl2, Robo1, Golm2, Itgb5, Sack1h, Pi16, Spp1, Fbxw18, Map1a, Nox4, Fibin, Il33, Or2m12,
Cfb, Rtl8c, Gm5176, Ccn2, Vegfd, Bmp15, Snora52, Mvp, Vcam1, Nenf, Snora16a, Fbxl2, 9330159F19Rik, Snord32a, Pik3ip1, Grip1, Nlrc3, Lrp11, Ccn5, Hpse, B2m, Mid1ip1, Ccl21f, Sftpc, Ppbp,
Gpnmb, Map1lc3b, Rorb, Wfdc8, Naip7, Snord82, Ptgs2, Il17ra, Sulf1, Itgbl1, H4c6, D630045J12Rik, Or2h2c, Nsg2, Vwf, Nmrk2, AF366264, Nkd2, C1s2, Ephx1, 1700001K23Rik, Rmrp, Cdh13, Cda, Dbp,
Plcxd3, P2rx7, Scn5a, Igkv1-135, Sfrp1, Slc35b2, Col8a1, Serpina3n, Fzd1, F2rl3, Ccbe1, Sftpd, Zfp747l1, Gm9785, Tspo, Alpk1, Rbm3

Down-regulated or lower (258):
Amy1, Etfbkmt, Gm5512, P2ry10b, Crem, Mir690, Amd1, Mir380, Trpc3, Atp6v1d, Klrc3, Retn, Pi15, Gch1, 4930453N24Rik, Noxred1, Myadm, Homer1, Get3, Enkur, Adhfe1, Mir16-2, Smim26, Ltf, Usp49,
Or2at1, Aqp6, Plag1, Dusp18, Or52ab2, Tex13c1, Ankrd49, Fhip1a, Mir297b, Rgs2, Olfr197, Scgb3a2, Gpr4, Micu3, Slc16a7, Manf, Plekhh1, Rsl24d1, Slc5a3, Ephb1, Zfp449, Slc22a3, Arhgef12, Zfp85, Zfp950,
Tgds, Dnaja1, Rmp24, Or5ak25, Spon2, Zfp553, Hspa5, Mir1839, Npas2, Trmt10c, Bpifb1, Rnf7, Angpt1, Rtp4, C2cd2, Rassf9, Stard6, Mios, Jund, Fah, Ppara, Gm5174, Nfil3, Pate5, C130073F10Rik,
Snora21, Sycp3, Hsph1, Tmod4, Rnf125, Tspan18, Or5p51, Hat1, Cfap298, Gm17449, Ormdl1, Klhl23, Lemd3, Scfd1, Hoxa2, Adprm, Or1e34, Pdk4, Hikeshi, Bmal1, Cdo1, Defb33, H2ac6, Steap4, Ptpn2,
Timcc, Mir325, Ssbp1, Dnajc3, Nap1l1, Fgd4, Magt1, Zfp455, Hsd17b7, Cd93, Gdpd1, Tm9sf2, Tex10, Cdh12, Asb11, G2e3, Med4, Hsp90b1, Mrps33, Ptrh2, Snx16, Nt5c3, Paqr9, Nr4a3, Kdr,
Pgap1, Prdm1, Psma6, Vsig4, Phf11c, Tcim, Vmn1r27, Il4i1b, Lgi1, Pcgf1, Top1, Flvcr2, Pnpla5, Kctd12b, Peg10, Ptcd3, Fastkd1, Pvr, Snora41, Phkg1, GM10210, Cx3cr1, Adora2a, Phf11a, Aspm,
Adamts9, Chordc1, Bpifa1, Cyp26b1, Fam124b, Slc35g2, Dusp8, Mrgprh, Cmss1, Cyp2a5, Ppm1k, Agt, Or5l13, Zfp830, Zim1, Mir27b, Phf10, Rtn4r, Nck2, Hspd1, Lipo1, Ppargc1a, Jtb, Cth, Eif2s2,
AY036118, Fbxw20, Mir23b, Ddc, Slc38a3, Mtif2, Ice1, Ms4a4a, Fnbp1l, Lce1a2, Bcap29, H19, Fam78b, Or52ab7, Bex1, Rnf128, Ftl1, B230325K18Rik, Try10, Pigx, Epb41l3, Amd2, Wnk2, Ice2, Abhd18,
Qsox2, Has2, Cox7b2, Gast, Hdac2, Fam111a, Krtap19-9b, Pdia6, Vmn2r129, Adam19, Fv1, HPVC-PS, Cnot9, Cd163, Dtwd1, B330016D10Rik, Creld2, 2310067E19Rik, Rab30, Mx2, Pilra, Gngt2, 4631405J19Rik, Tnfaip8, Mir300,
Vmn1r2, Ift81, Eln, Slfn3, 2700099C18Rik, Creb3l1, Stip1, Lrtm1, Slc41a3, Pnpla8, Kcna5, Bet1, Mrpl1, Trim13, Tbc1d12, Rtp3, Faap24, Ace2, Bcl6b, Myef2, Smarca5, Or9g4b, Ceacam1, Bcl6, Lmcd1,
Scml2, Cyp2d11, Usp17ld, Atad2b, Or8k38, Reg3g, Zfp873, Tac2

Study: GDS4436
